BRD-A85860691_chaetocin_LOVO_6.0_h_0.08_um
Homo sapiens, Harmonizome dataset LINCS L1000 CMAP Signatures of Differentially Expressed Genes for Small Molecules

Set type: small molecule perturbation
Association: gene-small molecule associations by differential expression of gene following small molecule perturbation
Measurement: gene expression by L1000 assay

Increased expression (89):
CD163, CDKN2C, CHI3L1, HSPA1A, DNAJB4, PIGB, RGS2, CP, UFD1, CTSZ, SOD2, TPSAB1, S100A2, UCHL1, NPTX2, RGCC, CKLF, JMJD6, COMP, PPFIA1, SQSTM1, MEF2C, EPHX1, SHOX2, FEZ1,
AZGP1, PON3, ST18, PDE4B, G6PD, PRTN3, EGR1, FCGR1BP, KIF20A, MEIS2, PRKACB, DUSP2, ABHD4, 1060P11.3, IFT27, BHLHE41, ALDH3A1, AKR1C3, CLEC2B, VCAM1, TMEM45A, TGFBI, HSPH1, AKR1B10, TPSB2,
PAN2, FOLR1, TTC3, DAD1, GLRX, FHL2, AKR1C2, RBPMS, KYNU, AK1, DNAJB1, DRAP1, PIK3CD, IFI30, S100A8, APOBEC3B, FOXG1, LOC100505650, HMOX1, HSPA6, DUSP6, FCER1A, FTH1, TNC, CXCL8,
ACSM3, AKR1C1, HOXA10, PTGER4, MAMLD1, RRM2, TWIST1, KRT14, CLIP3, CA2, ELANE, CEMIP, EFHC1, QPCT

Decreased expression (106):
ALCAM AMOTL2 ANXA2 ANXA2P2 ANXA7 AQP3 BCHE BCL2L1 BLCAP BMP4 CAST CCND2 CD36 CD59 CDKN1A CDKN1B CDS1 CEACAM5 CFD CFH CLIC3 COG2 CTSB CXADR CXCL14
DUSP5 ELF3 ENC1 ERBB3 F2RL1 F3 FAT1 FBXO34 FLNB FOXO3 GALNT7 GPD1L GPRC5A GRB7 GREM1 GRWD1 GULP1 HOMER1 HOXB2 HS3ST1 ID1 IFI27 IFITM1 IGFBP2 ILK
ISG15 KCNK1 KLF5 KLF6 KRT18 MAGEA3 MAGEA6 MAP3K4 MAPK13 MARCKS MGLL MITF MPZL1 MREG MYC MYH10 NDUFA3 NIBAN1 NPIPB3 NPY1R NR2F2 OAS1 OXTR PALLD PCGF2
PEBP1 PHLDA1 PI3 PLN PODXL PUDP RAB25 RELN RGS4 RGS5 RNASE1 RRAS2 SAMD4A SCAND1 SLC5A6 SMYD2 SPTBN1 STAB1 TIMM9 TJP2 TP53 TRIM14 TRIM32 TSPAN4 UBE2E1
USP7 ZFPM2 ZNF185 ZNF22 ZNF586 ZNF91
